BRD-K34581968_BMS-536924_SKMEL28_6.0_h_11.1_um
Homo sapiens, Harmonizome dataset LINCS L1000 CMAP Signatures of Differentially Expressed Genes for Small Molecules

Set type: small molecule perturbation
Association: gene-small molecule associations by differential expression of gene following small molecule perturbation
Measurement: gene expression by L1000 assay

Increased expression (63):
1060P11.3, A2M, ACKR3, AKR1C3, ALDH3A2, ANXA4, APP, ASS1, BMP2, CA1, CA12, CA2, CADM1, CEACAM7, CHEK1, CKB, CLEC2B, CPE, CRABP1, DDX3Y, DEPP1, DIPK1A, EXPH5, EXT1, FHL1,
GJA1, IFNAR1, INSR, JAG1, MAN1A1, MAOA, MS4A12, MTSS1, NEB, NNMT, NPTX2, NUPR1, NVL, PAPSS2, PBX1, PCP4, PLEKHA5, PTP4A3, RGCC, RPL37A, RTN2, SAMSN1, SELENOP, SH3BGRL, SIK1,
SLC38A1, SLC3A1, SPON1, SPRY1, SRGN, STON1, SULF1, TENT4A, TLR4, TNS3, VCAM1, VNN1, YWHAE

Decreased expression (81):
HMGA1, TRIM2, KLK6, RALB, H1-0, PHLDA1, EGR3, FLNA, NFIB, GALNT7, UCHL1, ALDH1A3, PTX3, GDF15, SELL, CCN1, LTF, TNFRSF12A, IER3, TGFBR2, FCMR, KLK10, TACSTD2, MLLT11, GATA3,
SFRP1, TCIM, GNAS, FOSL1, AKAP12, NRN1, CHL1, TRBC1, LDLR, SLC19A2, SMC1A, RDH11, SLPI, IGF2BP3, TNFRSF10B, MPP1, ACSL1, DUSP6, RARRES1, TNC, HES1, ITGA6, TGFBI, ACAA1, FOLR1,
LGR5, HMGA2, HOMER2, HMGCS1, NIBAN1, TCN1, F3, CHI3L2, ID4, PSMD2, S100A10, NUP98, MARCKSL1, IKZF1, NPY, STK39, HOXC6, MKNK2, PHLDA2, CSGALNACT1, S100B, CHST2, ELK3, PCDH9, HSP90AA1,
CXCL8, RBMS1, CHPT1, ADCY1, SRPX, TSPAN8
